Gene list: CPC001 VCAP 24H-dichlorobenzamil-10.0
Species: Homo sapiens
Database: Enrichr library LINCS L1000 Chem Pert
Set type: genes differentially expressed after treatment with a drug or compound
Resource: https://clue.io/

Up-regulated or higher (13):
- BNIP3 (BCL2 interacting protein 3)
- CCNA2 (cyclin A2)
- CDC25B (cell division cycle 25B)
- CREB3L1 (cAMP responsive element binding protein 3 like 1)
- DPT (dermatopontin)
- GPER1 (G protein-coupled estrogen receptor 1)
- KAT7 (lysine acetyltransferase 7)
- KHDRBS3 (KH RNA binding domain containing, signal transduction associated 3)
- L1CAM (L1 cell adhesion molecule)
- NOTCH1 (notch receptor 1)
- PRY (PTPN13 like Y-linked)
- SCRN1 (secernin 1)
- SORBS3 (sorbin and SH3 domain containing 3)

Down-regulated or lower (10):
- ATXN2L (ataxin 2 like)
- CCND2 (cyclin D2)
- DKK3 (dickkopf Wnt signaling pathway inhibitor 3)
- DUSP3 (dual specificity phosphatase 3)
- ERVMER34-1 (endogenous retrovirus group MER34 member 1, envelope)
- LHFPL6 (LHFPL tetraspan subfamily member 6)
- OXCT1 (3-oxoacid CoA-transferase 1)
- P4HA2 (prolyl 4-hydroxylase subunit alpha 2)
- TIMM17B (translocase of inner mitochondrial membrane 17B)
- TRAM2 (translocation associated membrane protein 2)
